Gene set: CPC019 HCC515 6H-BRD-K98824517-10.0
Species: Homo sapiens
Database: Enrichr library LINCS L1000 Chem Pert
Set type: genes differentially expressed after treatment with a drug or compound
Resource: https://clue.io/

Up-regulated or higher (116):
- AAGAB (alpha and gamma adaptin binding protein)
- AASS (aminoadipate-semialdehyde synthase)
- ADCYAP1 (adenylate cyclase activating polypeptide 1)
- AGER (advanced glycosylation end-product specific receptor)
- AGO2 (argonaute RISC catalytic component 2)
- AKR1A1 (aldo-keto reductase family 1 member A1)
- AKR1C3 (aldo-keto reductase family 1 member C3)
- ANKRA2 (ankyrin repeat family A member 2)
- AP2S1 (adaptor related protein complex 2 subunit sigma 1)
- APOE (apolipoprotein E)
- AQP9 (aquaporin 9)
- ARHGEF3 (Rho guanine nucleotide exchange factor 3)
- ARMC1 (armadillo repeat containing 1)
- ATG9A (autophagy related 9A)
- ATP2B2 (ATPase plasma membrane Ca2+ transporting 2)
- ATP5F1D (ATP synthase F1 subunit delta)
- ATXN10 (ataxin 10)
- BAHCC1 (BAH domain and coiled-coil containing 1)
- BARX1 (BARX homeobox 1)
- BCKDK (branched chain keto acid dehydrogenase kinase)
- BCL10 (BCL10 immune signaling adaptor)
- BNC2 (basonuclin zinc finger protein 2)
- BSPRY (B-box and SPRY domain containing)
- C5 (complement C5)
- CCHCR1 (coiled-coil alpha-helical rod protein 1)
- CCR9 (C-C motif chemokine receptor 9)
- CD244 (CD244 molecule)
- CD44 (CD44 molecule (IN blood group))
- CDC40 (cell division cycle 40)
- CDH3 (cadherin 3)
- CERS4 (ceramide synthase 4)
- CHPF2 (chondroitin polymerizing factor 2)
- CMAS (cytidine monophosphate N-acetylneuraminic acid synthetase)
- COPZ2 (coat protein complex I subunit zeta 2)
- CORO1A (coronin 1A)
- CXCR5 (C-X-C motif chemokine receptor 5)
- DCTD (dCMP deaminase)
- DDX28 (DEAD-box helicase 28)
- DHRS7 (dehydrogenase/reductase 7)
- DICER1 (dicer 1, ribonuclease III)
- DKK3 (dickkopf Wnt signaling pathway inhibitor 3)
- DNAI2 (dynein axonemal intermediate chain 2)
- DNMT1 (DNA methyltransferase 1)
- EIF4E (eukaryotic translation initiation factor 4E)
- FAM149B1 (family with sequence similarity 149 member B1)
- FBXL12 (F-box and leucine rich repeat protein 12)
- FNBP1 (formin binding protein 1)
- FOXC2 (forkhead box C2)
- FSHR (follicle stimulating hormone receptor)
- GPR22 (G protein-coupled receptor 22)
- GTF2H2B (general transcription factor IIH subunit 2B (pseudogene))
- HAVCR1 (hepatitis A virus cellular receptor 1)
- HDGFL3 (HDGF like 3)
- HEBP1 (heme binding protein 1)
- HLF (HLF transcription factor, PAR bZIP family member)
- HLTF (helicase like transcription factor)
- HMX1 (H6 family homeobox 1)
- HSP90B1 (heat shock protein 90 beta family member 1)
- HSPG2 (heparan sulfate proteoglycan 2)
- HSPH1 (heat shock protein family H (Hsp110) member 1)
- ID4 (inhibitor of DNA binding 4)
- IDH3A (isocitrate dehydrogenase (NAD(+)) 3 catalytic subunit alpha)
- IGHM (immunoglobulin heavy constant mu)
- IL15 (interleukin 15)
- ITCH (itchy E3 ubiquitin protein ligase)
- ITGA2B (integrin subunit alpha 2b)
- IVNS1ABP (influenza virus NS1A binding protein)
- KCND3 (potassium voltage-gated channel subfamily D member 3)
- KCNMA1 (potassium calcium-activated channel subfamily M alpha 1)
- KERA (keratocan)
- KLHL35 (kelch like family member 35)
- KRT5 (keratin 5)
- KSR1 (kinase suppressor of ras 1)
- LAMA4 (laminin subunit alpha 4)
- LEPR (leptin receptor)
- LHCGR (luteinizing hormone/choriogonadotropin receptor)
- LOC100508797
- LOXL3 (lysyl oxidase like 3)
- MELK (maternal embryonic leucine zipper kinase)
- MTCL2 (microtubule crosslinking factor 2)
- MVB12B (multivesicular body subunit 12B)
- NALF1 (NALCN channel auxiliary factor 1)
- NALF2 (NALCN channel auxiliary factor 2)
- NOS3 (nitric oxide synthase 3)
- NRXN2 (neurexin 2)
- PARP8 (poly(ADP-ribose) polymerase family member 8)
- PGGT1B (protein geranylgeranyltransferase type I subunit beta)
- PHGDH (phosphoglycerate dehydrogenase)
- PHKB (phosphorylase kinase regulatory subunit beta)
- PLEKHH3 (pleckstrin homology, MyTH4 and FERM domain containing H3)
- POLR1HASP (POLR1H antisense, pseudogene)
- PPP1R14B (protein phosphatase 1 regulatory inhibitor subunit 14B)
- RAD51C (RAD51 paralog C)
- RAP1GAP (RAP1 GTPase activating protein)
- RB1 (RB transcriptional corepressor 1)
- REEP5 (receptor accessory protein 5)
- RFPL2 (ret finger protein like 2)
- SH3BP5 (SH3 domain binding protein 5)
- SOX11 (SRY-box transcription factor 11)
- SYK (spleen associated tyrosine kinase)
- SYNRG (synergin gamma)
- TAF4 (TATA-box binding protein associated factor 4)
- TMCO1 (transmembrane and coiled-coil domains 1)
- UBE2C (ubiquitin conjugating enzyme E2 C)
- UBQLN2 (ubiquilin 2)
- UGCG (UDP-glucose ceramide glucosyltransferase)
- ZNF329 (zinc finger protein 329)
- ZNF586 (zinc finger protein 586)
- ZNF839 (zinc finger protein 839)
- ZNF84 (zinc finger protein 84)
- ZNF93 (zinc finger protein 93)
- ZNHIT1 (zinc finger HIT-type containing 1)
- ZNRF4 (zinc and ring finger 4)
- ZP2 (zona pellucida glycoprotein 2)
- ZRSR2 (zinc finger CCCH-type, RNA binding motif and serine/arginine rich 2)
- ZZEF1 (zinc finger ZZ-type and EF-hand domain containing 1)

Down-regulated or lower (41):
- INPP4B (inositol polyphosphate-4-phosphatase type II B)
- PPIC (peptidylprolyl isomerase C)
- GM2A (ganglioside GM2 activator)
- GPRASP3 (G protein-coupled receptor associated sorting protein family member 3)
- HAT1 (histone acetyltransferase 1)
- H2BC8 (H2B clustered histone 8)
- ZNF821 (zinc finger protein 821)
- EGR1 (early growth response 1)
- AKAP13 (A-kinase anchoring protein 13)
- ZNF274 (zinc finger protein 274)
- SLC25A46 (solute carrier family 25 member 46)
- JMJD6 (jumonji domain containing 6, arginine demethylase and lysine hydroxylase)
- FXYD6 (FXYD domain containing ion transport regulator 6)
- ARRB2 (arrestin beta 2)
- DYRK1B (dual specificity tyrosine phosphorylation regulated kinase 1B)
- ZWINT (ZW10 interacting kinetochore protein)
- DNAJC16 (DnaJ heat shock protein family (Hsp40) member C16)
- AMACR (alpha-methylacyl-CoA racemase)
- PPP1R17 (protein phosphatase 1 regulatory subunit 17)
- FBXW4P1 (F-box and WD repeat domain containing 4 pseudogene 1)
- EXO5 (exonuclease 5)
- TRAM2 (translocation associated membrane protein 2)
- CD68 (CD68 molecule)
- SKP1 (S-phase kinase associated protein 1)
- HLA-DOA (major histocompatibility complex, class II, DO alpha)
- CUL4A (cullin 4A)
- GAPDH (glyceraldehyde-3-phosphate dehydrogenase)
- ARHGAP25 (Rho GTPase activating protein 25)
- ITIH4 (inter-alpha-trypsin inhibitor heavy chain 4)
- ATXN7L1 (ataxin 7 like 1)
- ASMT (acetylserotonin O-methyltransferase)
- IPO13 (importin 13)
- CREBBP (CREB binding lysine acetyltransferase)
- SCRN1 (secernin 1)
- CALM1 (calmodulin 1)
- BABAM2 (BRISC and BRCA1 A complex member 2)
- EGFR (epidermal growth factor receptor)
- CD27 (CD27 molecule)
- PIMREG (PICALM interacting mitotic regulator)
- PTPRC (protein tyrosine phosphatase receptor type C)
- FCER2 (Fc epsilon receptor II)
